Organism: Homo sapiens
Source: Harmonizome dataset Sci-Plex Drug Perturbation Signatures
Set type: drug perturbation
Association: gene-drug perturbation associations by differential expression of gene following drug perturbation
Measurement: gene expression by RNA-seq

Increased expression (500):
AKR1B10, PKM, ALDH1A1, ACTN4, KRT8, GAPDH, AKR1C2, AKR1C3, PRKDC, ENO1, ALDH3A1, ACACA, ACTG1, ITGB1, RAB10, PRRC2C, KRT81, AKR1C1, HSP90AA1, CALR, UBL4A, TEAD1, GNPDA1, CENPF, LOC112694756,
IGF2BP1, BAZ1B, KTN1, NRCAM, FTL, ANXA1, EGLN1, ELOF1, MKI67, ENAH, RPS19, MUSK, DDX56, PFN1, UPF2, FADS2, PDIA6, BCL2L1, RRBP1, KPNB1, EIF4G1, RPL10A, FTH1, DNAJC5, KIF5B,
SLC7A5, MGST1, RTN4, THADA, VIM, TKT, CKAP4, MPG, CLPTM1, ATAD2, ASAP1, TRIM28, ZBTB38, KRT18, HIPK2, LDHA, CDYL, PPIB, MPHOSPH9, CDC42BPA, LRRFIP1, DSPP, FNDC3B, MYLK, MTDH,
SMOX, MRPS27, CAPN2, TUT4, GIPC1, CANX, CNTLN, PTMS, NOTCH3, SETD2, PSMD1, TLK1, PAWR, SCD, CDC42BPB, SLC35F3, WNK1, SETX, BSG, NAP1L1, EREG, ANLN, NRIP1, UBTF, SLC1A5,
PLS3, SPTBN1, S100A4, AKR1B1, HIF1A, STAG2, TSPAN14, COASY, TUBB4B, IPO7, CENPE, DLG1, MRPS34, ABTB3, G3BP1, CALM2, SRRM2, ANXA2, MED13L, AHCTF1, CBX5, YWHAB, DENND1A, CCDC47, CXXC1,
PTMA, JUP, SRPK1, HSPD1, HSPH1, SH3RF2, IARS2, CCT5, EDN1, KMT2A, VEZT, FANCI, PUF60, DHRS7B, ESYT2, ZRANB3, SNX17, SUSD1, DIAPH1, SEPTIN10, NCAPG2, NEBL, BRCA1, MMS22L, DDX3X,
TMPO, SPC25, SMC4, EIF2AK4, RANBP2, CCSER2, ARHGAP24, LBR, ACLY, HJURP, MAPK1, VRK1, ABCB8, PBRM1, MGRN1, TANC1, SH3KBP1, ILF3, TALDO1, SRRM1, PDCD7, TPI1, TBC1D4, RBL1, PSMA7,
TOP2A, KIF18A, CRLF3, COX8A, HNRNPA2B1, SERINC3, EZH2, AREG, GNE, METTL16, KYAT1, KAT6A, CENPP, NRP2, ATP9B, GPBP1L1, SLC7A1, VCL, BOD1L1, RPS28, ANXA8L1, KDM3B, THRAP3, RDX, DHX33,
AGR2, PCM1, GTF2F2, APIP, AHNAK2, CALU, CWC27, DHCR7, RPL23, S100A6, PPM1G, USP7, ZMYM1, PTP4A1, ERBIN, USP4, TPX2, FBXW11, RNASEH1, WDR7, TRAM1, CAVIN1, PAICS, NDUFB9, PRDX3,
ZNF148, POLA2, FLII, GTF3C3, CSRP1, GCLC, ABHD2, PPP1CB, CNKSR3, WWP1, SLC22A23, TUBA1B, LTAP1, WDR72, LRP6, PELP1, EPRS1, TRIOBP, PPP3CA, CD63, FANCC, RPL31, APLP2, CSDE1, C1QBP,
CNOT4, CDC50A, SKIC3, SOCS6, TENM3, HMGCS1, AGPS, RSL1D1, RBM15, KMT2D, GART, REXO2, CYRIB, HDAC4, PBX1, MAP4, FUBP1, IQGAP1, LARP4, SLC38A10, NOP56, SLC4A2, MYO1E, SLC35D2, TBX18,
ENOX2, ARL4C, DYNC2I2, RPL37A, MYO19, NUSAP1, ATXN10, GIGYF2, DECR1, LRP1B, LAMP2, PDCD11, SNX5, CHD8, RRM1, ADAM9, PSPC1, CLASP1, EIF5B, SMARCD1, TMEM131, MTCL1, HELLS, MDM2, GTSE1,
FBXW7, MBOAT7, TENT5A, NR3C1, CLTC, PSME3IP1, PIK3R1, MYH9, DCLRE1C, ZC3H15, TOPBP1, FOXM1, EPS15, DCTN1, BIRC5, STAU1, RPL5, ZC3HAV1, TAGLN2, CSE1L, CNNM1, MTIF2, RBM3, MAP4K4, MAP1B,
RERE, MAPKAP1, FUBP3, ARL6IP1, EMSY, METTL23, SLC25A33, SERPINE1, NBDY, RPSA, DPEP2, SLC25A17, NHP2, CRTAP, PYGL, ASF1B, BORCS5, PTPN14, RFC5, EIF5AL1, GSK3B, RAB35, BUD23, LRRC59, HDLBP,
DTNB, BDNF, SAMD4B, UTP18, HADHB, IQCB1, NUP62, CEBPZ, SMIM44, ETF1, PRKAR2A, TNPO2, NUAK2, SEPTIN7, ATP6V0D1, SCAP, RNFT2, ZC3H3, GSTP1, LMNA, MARK2, WAC, SNRPB, MBTD1, TMEM43,
LUC7L3, COL5A2, CDIN1, EFTUD2, MPDU1, PTBP1, RPS12, OTUB1, FOXO1, SECISBP2, MBNL1, IWS1, DDI2, ZNF281, ABI1, CDC37, PON2, PHACTR4, FERMT2, FBXO11, DARS2, HACD3, QRSL1, MELK, PITX1,
PARD6B, TRIB1, SNF8, TOMM7, BCLAF1, BRD2, ZFP64, SPTBN4, ZNHIT1, PPP1CA, TCF20, ADD2, PDHA1, DDX17, LNX1, METTL8, RAB21, ERGIC1, APRT, ARB2A, SMAD6, CAPZB, GINM1, MARCHF5, FNBP1L,
PTPN11, CENPK, EXOSC2, BTN3A3, CLASRP, TACC3, TUBB, PHGDH, PPP2R2C, SMG1, CD151, GSPT1, PLSCR4, SGMS1, KIF2A, CCDC57, CD59, RAN, RAD9A, IRS2, AP2A1, NTS, TOR1AIP2, CDC25B, PLP2,
IGHMBP2, GNG12, ATIC, RPL34, FANCB, SUPT7L, CROT, ANKFY1, RPL11, TARBP1, PSMD14, CLASP2, PIP4K2A, MAP3K13, HNF1A, USP48, TMBIM6, USP14, ZC3H18, MACROH2A1, PPM1D, WWC1, RAD51D, WDR62, FUT8,
RTF2, DHX15, GGA3, SMARCA5, DAND5, COX20, GPR137, MIDN, URB1, COX7A2, BLVRB, OSGIN2, MALT1, EIF3D, COA1, RPS6KA5, DYNC1H1, EIF3I, PRPF40A, ASL, RNF170, DOCK10, HUNK, ATP6V1E2, SF3B1

Decreased expression (500):
ZBTB20, ABCC3, CA12, EHBP1, TBC1D8, THSD4, GPCPD1, RHPN2, THSD7A, PDE8A, NFAT5, VMP1, KYNU, MUC5AC, PAPPA, R3HDM2, SLC23A1, LPGAT1, PTGR1, PDE7A, ARHGAP26, PRKCA, KANSL1, FN1, PTK2,
TNRC6B, JMJD1C, BCAS3, DIAPH2, TFPI, NRG1, EFNA5, FAM107B, EIF4G3, GPATCH8, NPAS2, UBA2, SRGAP1, ST6GAL2, RBFOX3, CTSD, MLPH, PALLD, GLG1, RPS2, HIP1, FILIP1, ANXA4, SH3D19, ANP32A,
SLC22A3, ATXN1, RNF145, EXOC6B, NF1, YWHAQ, BABAM2, ARIH1, AKAP13, SLTM, CSGALNACT1, PATJ, SIPA1L3, ARHGEF28, RORA, FLVCR1, PCED1B, LRMDA, ATP2A2, EXT1, LIMCH1, MYO18A, MUC5B, ZNF609, OLA1,
OSBPL10, ECE1, GRAMD1B, TAF15, BMPR1B, NUFIP2, RPL19, CPEB4, DYM, MTHFD1L, NFATC2IP, NBEA, GFPT1, CMIP, CP, ADNP, DLGAP3, ACYP2, FSTL4, CACNA1D, BAIAP2L1, FCGBP, SPATS2, DENND4A, PRKCE,
INVS, TCF25, IGF1R, RAB1A, MARK3, AVL9, PDE10A, DNA2, MAML3, LGR4, UBE3C, NEDD4, BRAF, APTX, PUM1, ATXN7L1, CERS6, RPS16, FRMD3, CEP112, TRIO, CYP24A1, PAN3, VRK2, ST3GAL3,
TNRC18, SMAD2, TPM4, GNAQ, SPPL3, FOXP1, RACK1, REEP3, PTPRM, RPLP2, THRB, HOMER2, CDK13, PCDH9, MSI2, TP53, FHIT, QRICH1, LRBA, MRTFB, GOLPH3, OGA, SRPK2, ELF2, SERF2,
KDM5B, GRAMD1A, PM20D1, CCDC138, ATE1, WWOX, SYT1, PLCB1, PHC3, WTAP, EML4, UBR5, RBFOX2, GPC6, STX8, RAPGEF2, PDCD6IP, PAQR5, GBE1, P3H4, PTPRK, CHCHD3, TASOR2, NLK, RBL2,
PPP1R9A, FBXL17, VEGFC, BIRC6, TRPM7, MEGF8, LARGE1, STK32B, CDS2, DENND5B, CNTNAP3B, DOCK1, CACNA2D1, UBE2H, SFXN5, UBAP2, NUP160, PARD3, PACS1, SLA2, LITAF, SSH2, PTPN12, WDFY3, UNC13B,
LMTK2, C19orf12, PHYKPL, MTA3, TP63, USP32, FAM13A, PRKCSH, RUNX1, EPS8, UEVLD, SMAD3, PDLIM5, AOPEP, RAP1GAP2, FZR1, FOXK1, LSM14A, CDKAL1, MAP7, HERC1, ST8SIA4, TTC19, SMURF1, DARS1,
SCFD1, MGLL, TXN2, PSEN1, DAPK1, VPS54, WDR26, GMDS, FBXL20, STAT3, SRC, GRIN2D, LAMB1, PDE1C, MYO1B, CDK19, GOLPH3L, N4BP2L2, ERGIC3, NR6A1, PLEKHA5, PPP1R21, MAST4, ROCK1, MCU,
TSC22D1, P4HB, TRIP4, ENOSF1, ATP6V0E1, AFF1, SLC25A12, CCNI, DMXL2, NOVA1, PIGL, AFG3L2, PHF20, AFF4, NINL, NNMT, PCMTD1, MLXIP, SLF2, KCNT2, NCOR2, NOSTRIN, STK24, ELF3, CDKL5,
RAP1B, LRRFIP2, CBFA2T2, USP15, VPS53, UBE2E2, SETDB1, GTF2A2, AHI1, AKAP1, AUTS2, SH3RF1, SEC14L1, MAP2K5, IARS1, AGO3, UBAC2, TANK, PHLPP1, SPIDR, TRAPPC12, DHX34, KCMF1, PDXK, ABI2,
TPCN1, SPIRE1, MPRIP, KDM4B, PTPN4, ASH1L, GALNT15, PRR11, SINHCAF, NUMB, SEL1L, CDC27, EIF2AK2, LTBP1, EEF2K, MYO1D, TPD52, TMOD3, NR4A1, ANKRD11, EEF1D, ATP6V1D, LIMD1, CTNNA1, NCOR1,
TBC1D22A, USP45, BNIP3L, NRDC, LRP8, ZNF652, MKLN1, PDIA4, RAB6A, FGD6, WDR70, GPRIN3, FAF1, TRIM56, UBE2G1, SUMF1, ALCAM, SEPTIN6, CREBBP, LCORL, NEO1, STYXL1, GLB1, TM9SF4, TMEM245,
RBPMS, NRF1, SSH1, MAVS, SDCCAG8, DHRS3, ATP5MC2, MTCH2, RPS11, ACBD5, SUPT3H, HECTD4, ARFGEF1, SPINT2, PTPRF, ULK2, BCAS1, GALNT11, LMBR1, LUC7L, DIS3L2, PNISR, SEPTIN9, CSTPP1, RANBP17,
ROBO1, ANAPC11, KLF7, DNM3, LNPEP, FBXL2, MYO6, SCAF8, ATP1B3, SLC41A2, ABCB7, SCN9A, GAPVD1, STRN, RCOR1, DOCK5, PIK3CB, LASP1, DSCAM, LRRC41, PLOD2, FYCO1, KIAA0232, PDE1A, FDPS,
RCOR3, AKIRIN1, ORC5, SLC20A2, SPPL2A, CUL3, MTUS1, SEMA3C, RHOBTB1, SNRNP70, CMTM4, HSD17B12, UNC13A, IGF2BP3, SMIM14, SOCS5, IBTK, ABCC4, AHCYL2, CFH, CCNY, PLS1, LPCAT3, MINK1, ERC1,
TGFBR3, AMBRA1, ATF7IP, BBX, TBC1D14, RHEB, UBE2D2, ZP3, C9orf85, NEK1, FANCL, BMPR2, OSBPL9, GABRB3, MACROD2, SLPI, ENTPD5, LARS2, NFX1, MCPH1, PPM1A, TMEM135, SKP1, KIAA1958, PABPC1,
SNAP25, TRIM2, ZFAND3, UBE2N, ZFX, CLYBL, RBM47, CUEDC1, ZNF260, UBE2R2, CPLANE1, MBD5, HNRNPF, RPS8, ABHD18, SF1, SLC2A3, PDGFD, POU2F1, ZFR, XPO4, PPIA, RPS6KA3, BRD10, SKIL,
NFE2L2, ADD3, NOL9, FBXO33, HSP90B1, ACTR10, COG7, PLCH1, CABIN1, SIDT1, CLPX, CHPT1, PHKB, TOR1AIP1, LDLRAD4, PWWP2A, BRF1, SUCLG2, STXBP1, RARRES1, HNRNPC, SEMA3A, ATF7IP2, NIN, MAGI3

Gene list: A549_SGI-1776 free base_10nM_24h
SGI-1776 free base 10nM perturbation in A549 cell line at 24h timepoint (Sci-Plex)
